# Hras  mouse GSE3530 sample 985

Organism: Mus musculus
Source: Enrichr library Gene Perturbations from GEO
Set type: genes differentially expressed after knockdown, knockout, mutation or overexpression of the named gene
Resource: http://www.ncbi.nlm.nih.gov/geo/

Up-regulated or higher (339):
1200015M12Rik, 1200016E24RIK, 3930401B19Rik, Abcc9, Acaa2, Acadsb, Acadvl, Acat1, Aco2, Acox1, Adam9, Adcy6, Adss1, Ahcyl1, Ahnak, Ahnak2, Aldh6a1, Alpk3, Amotl2, Anapc5, Ank, Ankrd1, Ano10, Anxa1, Anxa5,
Aox1, Aplp2, Apoe, Por, Arhgdia, Atp1b1, Atp5po, BC005537, Bcam, Bcat2, Bdh1, Bgn, Bhlhe40, Bicc1, Bnip3, Bsg, C1qa, C1qb, C1qc, C3, C4b, Cacna1c, Cap2, Capns1, Capzb,
Casq1, Cat, Ccdc80, Ccn2, Ccng1, Ccni, Cct2, Cd151, Cd59a, Cd74, Cd9, Cebpb, Ciart, Cilp, Cited2, Clic4, Clic5, Cltc, Clu, Cmya5, Cnbp, Cnksr3, Cnn2, Col18a1, Col4a1,
Col4a2, Comt, Coro6, Cpe, Cpt1b, Creg1, Crip1, Cryab, Cst3, Ctla2a, Ctnna1, Ctnnb1, Ctsb, Ctsd, Ctss, Cyb5r3, Cygb, Dbp, Ddx3x, Dennd5a, Dgat2, Dsp, Dstn, Dync1h1, E430024C06RIK,
Echs1, Ecm1, Eef1a1, Eef2, Efhd2, Eif3a, Eif3c, Eif3k, Eif4a1, Eif4a2, Eif4b, Eif4g1, Eif5a, Emilin2, Eno1b, Epas1, Ephx1, Ereg, Esr1, F2r, Fam174b, Fblim1, Fbxo32, Fgf1, Flna,
Fndc3b, Ftl2-ps, Fus, Gabarapl1, Gatd3a, Ghitm, Glud1, Glul, Gm10336, Gm16374, Gm5805, Got1, Gpam, Gpc1, Gpcpd1, Gpi1, Gpx3, Grn, Gsn, Gstp1, Hadh, Hadha, Hba-a2, Hbb-b1, Herpud1,
Hexa, Hjv, Hk1, Hsp90ab1, Hspg2, Dap, Idh3g, Igfbp4, Igfbp7, Immt, Irs1, Itgb1, Itgb5, Itm2b, Ivd, Jup, Kcnj14, Klf15, Klhl24, Lamb2, Lgals1, LHFP, Lilrb4a, Lmod2, Lpl,
Lrrc2, Ltbp4, Macf1, Malat1, Map7d1, Mat2b, Mcl1, Med16, Mef2a, Mfge8, Mgp, Mgst1, Mgst3, Mknk2, Mlip, Mrfap1, Mrpl16, Msn, Psap, Mxra8, Myh6, Myl1, Myl6, Myl7, Myl9,
Mylk3, Mylk4, Myo18a, Myo1c, Myom1, Myom2, Naca, Nceh1, Nckap1, Ndrg2, Ndufa9, Ndufc2, Ndufs1, Ndufs5, Neat1, Nedd4, Nfe2l1, Nop10, Nptn, Nr1d2, Nucleolin, Ogdh, P4hb, Pam, Parm1,
Pccb, Pcdhga10, Pcmtd2, Pde4dip, Pdha1, Pdk2, Pdk4, Pdlim5, Per1, Pf4, Pfkm, Pgk1, Pgm5, Phyh, Pik3ip1, Pim3, Pink1, Pkig, Pkm, Plbd1, Plin3, Plin4, Plxnb2, Pmpcb, Postn,
Ppbp, Ppia, Ppp1ca, Prelp, Prg4, Prkar1a, Pkd2, Psme1, Ptgds, Tns1, Pygb, Pygm, Rab18, Rab7, Rabac1, Rac1, Rap1b, Rbm20, Rcan2, Retreg1, Rgma, Rhob, Rhobtb1, Rpl10, Rpl10a,
Rpl32, Rps14, Rsrp1, Rtn4, Ryr2, S100a11, S100a4, S100a6, Sar1a, Scn5a, Selenow, Serinc1, Serinc3, Serpine1, Serpine2, Serping1, Sfr1, Sgca, Sgcg, Sirt2, Slc20a2, Slc25a13, Slc25a22, Slc4a3, Slc6a8,
Slco3a1, Sorbs1, Sparcl1, Spop, Sptbn1, Sqstm1, Srsf5, Ssr3, Supt5, Svil, Tacc2, Tagln, Tcea3, Me1, Tecr, Tfpi, Tgm2, Thbs4, Timp2, Tle5, Tmbim1, Tmem176b, Tmem38a, Tmem86a, Tmod1,
Tns2, Tpr, Trim63, Tsc2, Tspo, Twf2, Txlnb, Ubb-ps, Ubc, Ubr4, Ucp3, Uqcrc1, Vdac2, Vim

Down-regulated or lower (261):
1110002E22Rik, 6720475J19Rik, Acadm, Acta1, Acta2, Actc1, Acyp2, Adprhl1, Ak1, Akr1b1, Anapc13, Ank1, Apobec2, Asb2, Atp5f1a, Atp5f1c, Atp5f1d, Atp5mc3, Atp5me, Atp5mf, Atp5mj, Atp5mk, Atp5pb, Atp5pd, Atp5pf,
B2m, Baiap2l1, Bod1, Bola3, C1qbp, Casq2, Cav1, Cavin2, Chchd1, Chchd10, Cisd1, Cisd3, Ckm, Ckmt2, Col3a1, Col6a3, Cox14, Cox17, Cox20, Cox5a, Cox5b, Cox6a2, Cox6b1, Cox6c, Cox7a1,
Cox7a2, Cox8b, Crip2, Csrp3, Dbi, Ddit4, Dmac1, Dnajc15, Dynll2, Eef1a2, Egln1, Emc2, Eno3, Ero1a, Etfa, Etfb, Fabp3, Fah, Fhl2, Fsd2, G0s2, Gimap4, Gja1, Glrx5, Cycs,
Gm10221, Gm10268, Gm12191, Gm13430, GM19558, Gm3150, GM3601, Gm4076, Gm6402, Gm8225, Gm9790, Gsta4, Gsto1, H2-D1, H2-K1, H2-L, Hacd1, Hint2, Hmgn1, Hmgn2-ps1, Hopx, Hrc, Hspb1, Hspb6, Hspe1,
Hypk, Idh2, Ifi205, Immp1l, Iqschfp, Jtb, Larp4b, Ldha, Ldhb, LOC100044627, LOC100503721, LOC100505088, Lsm3, Map1lc3a, Mcrip2, Mdh2, Micos10, Micos13, Morf4l1-ps1, Mpc2, Mrpl30, Mrpl42, Mrpl55, Mrps16, Mrps34,
Mtfp1, Mtx2, Myadm, Myh7, Myl3, Myot, Naa20, Ndrg4, Ndufa1, Ndufa10, Ndufa13, Ndufa2, Ndufa3, Ndufa5, Ndufa6, Ndufa8, Ndufb10, Ndufb11, Ndufb2, Ndufb3, Ndufb4, Ndufb6, Ndufb7, Ndufb9, Ndufc1,
Ndufs3, Ndufs6, Ndufs7, Ndufs8, Ndufv2, Ndufv3, Nedd8, Nme2, Noct, Nppa, Nppb, Nrp1, Oaz1, Obscn, Pah, Paip2, Pdcd5, Pdhb, Pgam2, Phb2, Phpt1, Pln, Rbp7, Polr2l, Ppa2,
Ppp1r3c, Ppp2ca, Prpf19, Psenen, Psmb7, Ptma, Rab6a, Rap1gap2, Rbpms2, Rgs5, Rnaset2b, Romo1, Rpl11, Rpl13, Rpl13a, Rpl17, Rpl19, Rpl23, Rpl26, Rpl27a, Rpl28, Rpl3, Rpl31-ps12, Rpl34, Rpl35a,
Rpl36a, Rpl37a, Rpl38, Rpl39-ps1, Rpl4, Rpl9, Rps17, Rps2, Rps26, Rps27a, Rps27l, Rps27rt, Rps28, Rps29, Rps3a1, Rps5, Rps8, Rpsa, Rsph3b, Sdhaf4, Sdhb, Serpinh1, Slc16a1, Slc25a3, Slc25a4,
Slc25a5, Smdt1, Smim3, Smpx, Smyd1, Snrnp27, Sod2, Srl, Srp14, Srp19, Stmp1, Tfb2m, Tfrc, Timm10, Timm17a, Timm23, Tma7, Tmem182, Tmem87a, Tmx1, Tnnc1, Tnni3, Tnnt2, Tomm5, Tomm6,
Tuba1b, Tuba4a, Tuba8, Unc45b, Uqcr11, Uqcrb, Uqcrc2, Uqcrfs1, Uqcrh, Vdac3, Yipf7

Study: GSE3530
